CPD001 PC3 24H-ivermectin-10.0
Homo sapiens, Enrichr library LINCS L1000 Chem Pert

Set type: genes differentially expressed after treatment with a drug or compound
Resource: https://clue.io/

Up-regulated or higher (86):
L1CAM ATP2B1 PRDM5 MIA2 EMX1 ANP32A DSE ATP6V0E1 CPD GTSE1 ETV2 IGFBP1 COPS8 FOXRED2 TBC1D1 ABR ARHGEF18 TAF6 DPT LMO4 ADCY2 CCND1 TANC2 SNCA C2CD5
CRBN CCL25 AKR1C2 DCAF11 RFC5 APOE TRAPPC3 CLU RPA2 ENSA PKLR NEU2 TM9SF1 NPAS2 KCND2 CCKAR PLCE1 CEP76 KDM6A PPFIBP1 SLC27A3 UNC93B1 ALDH1L1 EI24 HUNK
ERLIN1 KCNK5 AKAP13 CDH3 ANKRD26 H2BC8 PAX4 ZNF451 PTK2B BRD3OS B9D2 STX1A RSU1 APEH CPED1 ATXN2L JUN CEP68 CBLL1 PROM1 ADH5 IDUA ASRGL1 MVB12B ADSL
FBXO9 CYP2W1 NPAS1 CA14 WASHC3 MAIP1 HUS1 KIF2C HSD17B11 DNMT3L CDHR1

Down-regulated or lower (67):
ABCC5, ACTR5, ADAMTS2, ADGRB1, ADGRB3, AKR1C1, ALAD, AMH, ANKRD36BP2, AQP7, ARF1, ARHGAP25, ARL1, ASGR2, ATP6V1D, ATP8B4, ATRN, ATRX, AURKA, BABAM2, BAHD1, CALR, CAPNS1, CAPRIN1, CD84,
CDC42EP4, CETP, CHP2, CIB2, CNIH1, CNOT4, COBLL1, COL4A3, COMMD8, CRK, CYP1A1, DDX3X, DEGS1, DEPDC5, EED, EIF4E2, ESRRA, FAM13A, FBXW4P1, FGFR3, FOLH1, GATA3, GFRA2, GPX7, GUCY1A2,
HADHA, HMGCS1, HROB, JMJD6, KIFBP, LRP10, LYRM1, MELK, NIPSNAP1, OXCT1, RPL39L, RPN1, SCP2, STAT5B, TENT4A, UBE3B, ZC2HC1C
